BRD-K91349888_arg-a1-22 BRD-K91349888_HA1E_6.0_h_10.0_um
Homo sapiens, Harmonizome dataset LINCS L1000 CMAP Signatures of Differentially Expressed Genes for Small Molecules

Set type: small molecule perturbation
Association: gene-small molecule associations by differential expression of gene following small molecule perturbation
Measurement: gene expression by L1000 assay

Increased expression (125):
SDC1, ZIC1, CEP15, TSPAN7, SERPINA1, ARMCX1, NEBL, CRABP2, ZNF91, ZNF232, CPA3, MUC16, SCG5, MAN1A1, SPON2, NRCAM, SPRY1, XIST, RBP1, GNA15, SLC27A6, GPM6B, SLC2A5, COL9A1, CD9,
TCF4, STON1, NPIPB3, BCAT1, COL3A1, DCN, SFRP4, PAK1IP1, BTG2, CHAC1, COL8A2, WT1, PAWR, CKB, VEGFA, GREB1, NPTX2, PRKX, TUBB2B, SST, ZC2HC1A, LOC100505650, MZB1, FZD10, PRKCI,
H2BC8, ISYNA1, MT1F, PELI1, CD24, RCBTB2, SPARCL1, IGLL3P, SLC38A1, HSPA1A, PTN, NEB, LYPD1, NCAM1, FRZB, 1060P11.3, GFAP, IGFBP5, ASPN, A2M, CAV1, NR4A2, ATP1A2, ISOC1, BAX,
CBS, ANGPT2, ID4, HSPA6, INHBA, CORO1A, BPHL, STC1, PPP1R16B, TCEAL2, RARRES2, TFAP2A, ATF3, EVI2A, CHI3L1, LPAR6, RGS16, H2BC21, PEG10, MEIS2, ESR1, ITM2C, SOX17, IGL, PDZD2,
CPE, CLCA1, CADM1, EGR1, ID1, JCHAIN, DENND1B, TOX, PDGFRA, ID3, OGN, SULF1, AEBP1, EGLN3, RGS5, RGCC, SPRY4, TGFB3, GUSBP11, MT1X, PCP4, CD74, BGN, KRT19, PPFIBP1

Decreased expression (106):
SACS ATP6V0E2 CALD1 TMED3 NRN1 PPIG SFRP1 PMP22 BCLAF1 GOLGA8A ARL6IP5 DAPK1 HOXA5 NFIB TSPAN8 LTBP3 MSL1 NFKBIA TGFBR3 ALDH1A1 TNFAIP2 BMI1 ZNF185 ANXA6 IL6ST
CST3 TSPAN3 HNRNPA1 CD36 RPL36 GPATCH8 ENTPD4 TMEM47 BST2 SNX11 PTX3 EIF1AY CCR7 TGFBR2 PGD LAMP1 QDPR KIF20A GNG12 PFKL NNT PDLIM2 PIK3R1 TNFRSF10B SCML1
ZBTB18 FGF13 RARRES1 CHPT1 LDLRAP1 ATP6AP2 CYTH1 SPARC LOX DDX3Y ERBB2 TFPI NPC2 NPY TRIM16 FOLR1 LY75 EIF2S3 MAPK6 TBC1D4 UBE2E1 SLC25A36 CHSY1 PROM1 TCN1
ACSL1 HOXC6 TCIM HOXA10 FERMT2 DNM1 KRT10 CCL19 PHF20 SPP1 SMARCA2 PRC1 AMD1 DENND5A SORBS3 SPINK2 SLC1A1 CDKN1B CXCL8 VCL FAM30A DYRK1A BLVRA TNC KDM5D
CBR3 RPS4Y1 SIDT2 ASPH HADHA NRGN
